# PFKL OE human GSE7429 sample 103

Organism: Homo sapiens
Source: Enrichr library Gene Perturbations from GEO
Set type: genes differentially expressed after knockdown, knockout, mutation or overexpression of the named gene
Resource: http://www.ncbi.nlm.nih.gov/geo/

Up-regulated or higher (330):
SLC75A1, ARF4, PRKRA, APIP, SNX6, CD69, SUCLG2, LSM8, ODF2, MLH1, OSBPL9, YWHAH, HBB, ZDHHC11, LOC100133862, ZBTB38, PPBP, PFDN2, LYRM1, SETP4, TREML2, RPS26, MAK16, ADK, MAP3K12,
DERA, VPS51, SRPRB, FKBP11, IGKV1D-8, DDX17, USP9X, METTL5, TP53, CPNE3, TRMT61B, ARMC1, MED28, IGKV4-1, TRIOBP, ODC1, SCP2, MSANTD2, HS3ST1, RABGEF1, PSMD10, PRDX4, STAG3, IRAK3, PSMC6,
DUSP26, COMMD10, CETN3, MYLIP, MRPL15, MCUR1, SACS, SNX29P2, C5orf22, NRIP1, F13A1, SERPINF1, ZFAND1, ACYP2, IGL, CLNS1A, LY96, CHST11, FADS3, EMC3, XBP1, PCNT, LYRM4, TMEM208, TUBB6,
H1-10, H2BC12, CEP57, HPRT1, DCPS, CPSF6, MLIP, HLA-DQA1, GOLPH3L, C1QBP, LOC100510581, BTN3A3, HMGN4, C1orf115, C1orf56, SH3YL1, SGK3, COMMD9, EIF5A, TES, AFTPH, TIMM9, TCFL5, CORO2B, PYROXD1,
PLD3, IRF2, IGLC7, PLEKHO2, EBAG9, NLK, ITPA, PPP2CA, TNFRSF17, ZMPSTE24, ANKRD46, ZNHIT3, CLIC4, PELI2, PF4V1, TBL1XR1, NDUFB5, GUSBP3, ABCD3, UBAC1, GNG7, STX8, YARS1, TMEM9B, TMEM106B,
KLF10, ITM2C, POLE3, PF4, ASNS, BTK, MRPL13, IGLV1-40, RNASE6, DDIT4, RNF13, SH3TC1, CYB5R4, CSTF2T, TFB2M, ADCY7, SGCE, TMEM260, SOCS5, JUP, PDIA4, SSBP2, CCDC6, VAV3, WEE1,
GALNT2, RIOK2, GALNT4, GTF2H5, SRSF10, TPK1, BCAS2, MRPL48, CHI3L2, BSG, UBE2O, EIF3CL, WDR37, MTERF3, UFSP2, BLOC1S5, PTEN, HSP90B1, PPP1CB, TRIM13, RPAP3, MRPS31, ZNF292, DNAJC15, HOXB1,
EAF2, GPR27, QRSL1, NIBAN1, LBH, LRIF1, CLDND1, MCTS1, CCDC91, HMGB2, SLC5A3, ZNF14, TMBIM4, SMS, RFC4, MX2, PIBF1, CD72, TPGS2, BZW2, NAT1, SLAMF7, PNKP, RAB1B, IGHV4-31,
C14ORF56, CD151, MAD1L1, NELFCD, MORF4, APOBEC3G, IGHG1, HELZ, RPS6KA3, TLR7, RAB21, ATP6AP1, ZNHIT6, NDEL1, MTHFD2, PITRM1, TYW2, STAP1, PTER, C2orf42, TMED2, DPYSL2, IFT52, RAB4A, TDP2,
KRCC1, CREB3, MX1, GNE, LSM1, H2BC6, LOC100272216, RNGTT, CD1A, IDO1, NEU1, EIF4EBP3, TRIB2, ZNF652, NFYB, SLC38A1, ITFG1, TGM5, CLASP1, OR5I1, WWP1, CCT2, CASP3, RNF34, ASH2L,
NHLRC2, SIK1, MRPS30, GDE1, TGDS, METTL18, RPL31, PTGS1, SIL1, MAN1A1, IL7, NEDD9, IQSEC1, AIDA, HBA1, DSTN, RHBG, YBX2, NMD3, JCHAIN, GARS1, MARCHF8, TMEM267, H2BC15, GTF2H1,
ORC2, SETX, EHD4, TRIM26, HLA-DQB1, GRK3, SCN3A, PUDP, PIK3C2B, HNRNPCL1, CTAGE8, MRPL40, ZBTB16, IGHG2, H2BC12L, SERPINB1, ARL6IP1, SLAMF1, ACOT13, IGLL3P, LYSET, RELB, NMI, HNRNPH2, PIGK,
COQ8A, ADORA2A, H2AC6, RRAGC, PRPS2, DNTTIP2, PFKP, LAMTOR3, NFU1, SSR4, PARN, ACSL3, CCNG1, LIPT1, COPZ2, CYAT1, MARCHF1, DSP, ELL3, SLC30A9, RAB5B, MRPS10, CNN1, RP2, DUSP11,
EMC8, ABT1, RGS13, HSPA5, CCNC

Down-regulated or lower (270):
KCNG1 PNMA1 GZMB FOXJ1 LOC100127972 TUBA1C MAST3 FCER1G EIF1B AIM2 EIF4EBP1 ADORA2B ANXA2 NYX RASA4CP NSUN5P2 IRF3 TCTN1 CD1D SULT1A1 ASGR2 ARAP3 HPS6 PNISR KIR2DS2
DGKA SSX2 CYP2A7 CTSH SLC22A13 LGI2 ATXN1 TNRC6B CDKN1B TMEM204 BTNL2 LGALS2 ARHGAP45 NPIPA1 SERPINA1 ATP1B3 SETD3 XDH ZNF160 FXYD5 PFN1 DGKZ SLTM IL4R CPEB1
RHOG RAC1 ADRB2 DYNLT1 FDFT1 BICD2 PRDM14 GZMH EGFL7 LOC100508591 RGPD6 CD2 GTF3C4 APOO PTTG1 ITM2B MCM6 ZNF266 TPCN1 TNS3 BRD1 DKK4 C2CD5 GABRR2 GOLGA8B
MYO9A ARRB2 IL2RB NPIPB15 GPM6A KLRF1 INTS6 TCF4 CRYZ KIAA1614 LCP2 GOLGA8H CHMP7 BACE2 FGL2 GIMAP4 SLC7A5 KLF11 FNBP4 CCNB2 STYXL1 UBQLN4 THYN1 FABP5 ALLC
STEAP1B TAPBPL ANKRD10 S100A10 TRAJ17 BTBD1 SELP COG7 S100A12 FCGR3A PHACTR4 GIMAP6 CWC25 GNB2 SYNE2 RPRD2 HSD17B7 RGSL1 POLR3K ATP6V0C TNFRSF10B ZFP36 TGFBI TOMM6 RNF44
CLEC7A SUZ12 DFFB RASSF1 TNS4 SULT1A2 ACKR1 CHRM5 IFITM2 DAPP1 SLC17A1 P2RY13 EFCC1 CD320 KIFC3 ATP8B1 RRM2 PARP4 ZNF83 ST6GALNAC4 FAM174C SEMA4D LOC642846 PIM2 TRGV3
KCNN4 NLRP2 TRAC ID3 NEMF TRAF5 POLR2J2 DPM3 MAPK3 STAM ADORA3 KIRREL1 METTL8 FMOD TUBA1B OTOR CBR1 NLRP1 TYROBP PGGHG PAQR4 DHRS3 TREM2 PTMAP5 GBP2
POMZP3 MAP7D1 ADTRP FXYD7 RHPN1-AS1 COX20 ELAVL3 HAUS2 GMNN SUCO SERINC5 MAN2A1 ANXA2P2 ZNF446 PSPH GZMM DOK2 DNAJC10 PKD1P1 NOP2 MMP23B ZNF606 ZBP1 GZMA KRT10
PIGG ODF1 SSNA1 ABCA6 MCCC1 LHB CSTA LST1 ANKZF1 PSTPIP1 VGF PAM16 PTGDS LTN1 HAO2 TTLL3 ITGB7 RPP30 FOS SLC27A3 SULT1A4 ISYNA1 ZNF106 TENT4A DRAP1
TPSB2 TFAP4 MNDA ZP3 TMEM8B LINC00667 PAMR1 ITPKC DNAH6 PABPN1 SLC28A1 TFRC ITGAE EVI2A TUBB4B PLCXD1 KLRB1 PHKG2 FAM193B BEGAIN CD96 NAXD TMEM176A PAAF1 LMBR1L
NELFE RAD17 HERC2P9 EPB41L5 SLC38A2 MSL1 NPIPB5 MTARC1 SF3B1 CPVL RAD9A CX3CR1 LPAR6 IL32 CNTNAP2 CTF1 ITM2A SH2B3 KCNJ2 ACP6

Study: GSE7429
